Set: azacyclonol-6298
Species: Homo sapiens
Database: Harmonizome dataset CMAP Signatures of Differentially Expressed Genes for Small Molecules
Set type: small molecule perturbation
Association: gene-small molecule associations by differential expression of gene following small molecule perturbation
Measurement: gene expression by microarray

Increased expression (99):
- RPP25 (ribonuclease P/MRP subunit p25)
- IFIT3 (interferon induced protein with tetratricopeptide repeats 3)
- SEC24D (SEC24 homolog D, COPII component)
- NT5M (5',3'-nucleotidase, mitochondrial)
- PTPN21 (protein tyrosine phosphatase non-receptor type 21)
- OVOL1 (ovo like transcriptional repressor 1)
- RAD54L2 (RAD54 like 2)
- DMBT1 (deleted in malignant brain tumors 1)
- KRT8P12 (keratin 8 pseudogene 12)
- IFIT2 (interferon induced protein with tetratricopeptide repeats 2)
- ELOVL2 (ELOVL fatty acid elongase 2)
- ICAM1 (intercellular adhesion molecule 1)
- TENT5A (terminal nucleotidyltransferase 5A)
- IL6 (interleukin 6)
- HLA-DPA1 (major histocompatibility complex, class II, DP alpha 1)
- SLC30A1 (solute carrier family 30 member 1)
- HSPA5 (heat shock protein family A (Hsp70) member 5)
- JAK2 (Janus kinase 2)
- CDKN1A (cyclin dependent kinase inhibitor 1A)
- ARC (activity regulated cytoskeleton associated protein)
- NPEPL1 (aminopeptidase like 1)
- KLF6 (KLF transcription factor 6)
- ATF3 (activating transcription factor 3)
- CITED2 (Cbp/p300 interacting transactivator with ED-rich tail 2)
- IL6ST (interleukin 6 cytokine family signal transducer)
- DNAJB9 (DnaJ heat shock protein family (Hsp40) member B9)
- CFH (complement factor H)
- PIK3IP1 (phosphoinositide-3-kinase interacting protein 1)
- DTX2 (deltex E3 ubiquitin ligase 2)
- EGR1 (early growth response 1)
- RIGI (RNA sensor RIG-I)
- CXCL2 (C-X-C motif chemokine ligand 2)
- CD8B (CD8 subunit beta)
- IDS (iduronate 2-sulfatase)
- ISG15 (ISG15 ubiquitin like modifier)
- CALD1 (caldesmon 1)
- NEBL (nebulette)
- ULBP1 (UL16 binding protein 1)
- DUSP10 (dual specificity phosphatase 10)
- SIGLEC6 (sialic acid binding Ig like lectin 6)
- KMT5A (lysine methyltransferase 5A)
- MX1 (MX dynamin like GTPase 1)
- DDIT4 (DNA damage inducible transcript 4)
- IFI44 (interferon induced protein 44)
- CTNS (cystinosin, lysosomal cystine transporter)
- DMTN (dematin actin binding protein)
- CHAC1 (ChaC glutathione specific gamma-glutamylcyclotransferase 1)
- CD83 (CD83 molecule)
- POU5F1B (POU class 5 homeobox 1B)
- EFNA3 (ephrin A3)
- CACNG4 (calcium voltage-gated channel auxiliary subunit gamma 4)
- GABRR2 (gamma-aminobutyric acid type A receptor subunit rho2)
- HMOX1 (heme oxygenase 1)
- GATA2 (GATA binding protein 2)
- ZBTB7A (zinc finger and BTB domain containing 7A)
- HERC5 (HECT and RLD domain containing E3 ubiquitin protein ligase 5)
- MT1X (metallothionein 1X)
- SLC3A2 (solute carrier family 3 member 2)
- CXCL8 (C-X-C motif chemokine ligand 8)
- SUGCT (succinyl-CoA:glutarate-CoA transferase)
- PPFIA3 (PPFI scaffold protein A3)
- TRANK1 (tetratricopeptide repeat and ankyrin repeat containing 1)
- MUC1 (mucin 1, cell surface associated)
- OAS1 (2'-5'-oligoadenylate synthetase 1)
- FZR1 (fizzy and cell division cycle 20 related 1)
- SAT1 (spermidine/spermine N1-acetyltransferase 1)
- IGHG1 (immunoglobulin heavy constant gamma 1 (G1m marker))
- WWOX (WW domain containing oxidoreductase)
- SATB2 (SATB homeobox 2)
- SNAPC4 (small nuclear RNA activating complex polypeptide 4)
- DDIT3 (DNA damage inducible transcript 3)
- SUGP1 (SURP and G-patch domain containing 1)
- OASL (2'-5'-oligoadenylate synthetase like)
- MAGI2 (membrane associated guanylate kinase, WW and PDZ domain containing 2)
- KLF4 (KLF transcription factor 4)
- PRSS16 (serine protease 16)
- PTGS2 (prostaglandin-endoperoxide synthase 2)
- MT1M (metallothionein 1M)
- CDKN1C (cyclin dependent kinase inhibitor 1C)
- TRIB3 (tribbles pseudokinase 3)
- AMACR (alpha-methylacyl-CoA racemase)
- DUSP1 (dual specificity phosphatase 1)
- HERPUD1 (homocysteine inducible ER protein with ubiquitin like domain 1)
- KRT34 (keratin 34)
- IFI6 (interferon alpha inducible protein 6)
- APOM (apolipoprotein M)
- FASLG (Fas ligand)
- MAFF (MAF bZIP transcription factor F)
- BAGE (B melanoma antigen)
- HSPA6 (heat shock protein family A (Hsp70) member 6)
- PMAIP1 (phorbol-12-myristate-13-acetate-induced protein 1)
- CXCL3 (C-X-C motif chemokine ligand 3)
- ZC3HAV1 (zinc finger CCCH-type containing, antiviral 1)
- JUN (Jun proto-oncogene, AP-1 transcription factor subunit)
- PPP1R15A (protein phosphatase 1 regulatory subunit 15A)
- TMPRSS15 (transmembrane serine protease 15)
- CASZ1 (castor zinc finger 1)
- IFIT1 (interferon induced protein with tetratricopeptide repeats 1)
- NUPR1 (nuclear protein 1, transcriptional regulator)

Decreased expression (99):
ACKR3, ACOX2, ACTR3B, ARHGAP11A, ARHGEF6, ARID3B, ARSJ, BAG4, BAHD1, BCAS4, BGLAP, BLOC1S1, BOLA1, C5, CASD1, CASP8AP2, CDADC1, CDC42BPB, CEMIP2, CENPQ, CEP85, CFAP44, CGREF1, CHCHD3, CLSPN,
CNN2, CNTNAP1, CNTNAP3B, CRYBB2P1, CST6, DCAF17, DCAF4, DLEU2, DNA2, DOLPP1, E2F8, EAF2, EEF2KMT, EGF, FAM50B, FCHSD2, FSD1, FZD3, GNB1L, GUF1, H3C10, HAUS6, HIKESHI, IGFLR1, KIF16B,
KIFC1, KYAT1, LMNB1, LOC202181, MAGEA6, MAPK12, MECR, MUC7, MYL5, NDUFAF7, NPM3, NSUN3, PACS1, PALMD, PCYOX1L, PDSS2, PER3, PIP5K1C, PRR7, RAB23, RARS1, RASA2, RBL1, RPE, SCN1B,
SDC3, SH3BGR, SLC12A8, SLC35H1, SLC39A1, SMG1, SNIP1, SPATA7, SPEG, TARS2, TENM4, TINF2, TLN1, TMEM242, TOP6BL, TRAIP, TTC31, UGGT2, UXS1, VPS33A, XPNPEP3, XYLT2, ZNF675, ZNF770
